Gene set: BRD-K64634304_Retinoic acid_SKM1_6.0_h_40.0_um
Species: Homo sapiens
Database: Harmonizome dataset LINCS L1000 CMAP Signatures of Differentially Expressed Genes for Small Molecules
Set type: small molecule perturbation
Association: gene-small molecule associations by differential expression of gene following small molecule perturbation
Measurement: gene expression by L1000 assay

Increased expression (87):
1060P11.3, ADAM28, AKR1C3, ALDH1A1, BAG3, BPI, CA12, CA2, CAMP, CD38, CEACAM8, CHI3L1, CLC, CPE, CPQ, CREG1, CTSD, CXCL1, CXCL10, CXCL8, DDIT4, DDX17, DEFA4, DENND1B, DNAJB2,
DUSP5, EPCAM, EPHX2, ESR1, F2RL1, FCER1G, FTH1, GADD45A, GJA1, GRN, GSN, GSTA1, H1-2, H2BC8, H3-3B, HBB, HMOX1, HOXB2, HSPA6, IFI16, IGFBP5, IKZF1, IL1R2, INHBA, ITGB2,
KIF14, KRT19, LGALS3BP, LTF, MGAM, MMP9, NCOA3, NHERF1, P4HA2, PDGFC, PFKFB3, PLAAT4, PMAIP1, POLE2, PTPRC, RGS2, RNF19B, S100A12, S100A8, S100A9, SERPINA1, SHB, SLAMF7, SLC7A11, SOD2,
SPINT2, TNFAIP6, TNFSF10, TPD52L1, TRD, TRDV3, TRIB2, TSC22D3, TXNIP, TYROBP, UGT2B28, WT1

Decreased expression (65):
AASDHPPT, ADH1B, ADIPOQ, APOD, ASCL1, CAMK2N1, CCDC85B, CCDC86, CDC25B, CEBPA, CHPT1, CHSY1, CNDP2, CYCS, DDX18, DDX21, DSP, ENOPH1, GADD45B, GNL3, GTPBP4, HLA-DQA1, LPL, LYPLA1, MAMLD1,
MKNK1, MRPL15, MYBPC1, MYC, NEBL, NFIB, NIP7, NOP16, NREP, PAK1IP1, PEBP1, PLIN1, PRR7, PTCH1, PUS7, RPL27A, RPL37A, RPP40, RPS11, RRP12, RRS1, SLC25A32, SLC7A1, SORD, SRM,
SRPX, SYBU, TARBP1, TBX3, TGFBR3, TLCD3A, TLR4, TOX3, TSEN2, TSPAN4, TSPAN8, UBE2E3, UTP14A, WDR12, WDR3
